Organism: Homo sapiens
Source: Enrichr library LINCS L1000 Chem Pert
Set type: genes differentially expressed after treatment with a drug or compound
Resource: https://clue.io/

Up-regulated or higher (89):
- FAM184A (family with sequence similarity 184 member A)
- CXCR1 (C-X-C motif chemokine receptor 1)
- SQSTM1 (sequestosome 1)
- B4GALT3 (beta-1,4-galactosyltransferase 3)
- AGPAT5 (1-acylglycerol-3-phosphate O-acyltransferase 5)
- NUCB2 (nucleobindin 2)
- STX1A (syntaxin 1A)
- FUBP1 (far upstream element binding protein 1)
- PWP1 (PWP1 homolog, endonuclein)
- APIP (APAF1 interacting protein)
- XK (X-linked Kx blood group antigen, Kell and VPS13A binding protein)
- COPS7A (COP9 signalosome subunit 7A)
- APOC4 (apolipoprotein C4)
- EEF1D (eukaryotic translation elongation factor 1 delta)
- GAPDH (glyceraldehyde-3-phosphate dehydrogenase)
- CYTH2 (cytohesin 2)
- ATP2C1 (ATPase secretory pathway Ca2+ transporting 1)
- ATP6V0A2 (ATPase H+ transporting V0 subunit a2)
- DERA (deoxyribose-phosphate aldolase)
- RAB27A (RAB27A, member RAS oncogene family)
- KIF2C (kinesin family member 2C)
- PKP3 (plakophilin 3)
- ARL2BP (ARF like GTPase 2 binding protein)
- HAO1 (hydroxyacid oxidase 1)
- APOA1 (apolipoprotein A1)
- EWSR1 (EWS RNA binding protein 1)
- NOP14-AS1 (NOP14 antisense RNA 1)
- APOD (apolipoprotein D)
- CEP63 (centrosomal protein 63)
- DOCK6 (dedicator of cytokinesis 6)
- EHMT1 (euchromatic histone lysine methyltransferase 1)
- ACTB (actin beta)
- AURKB (aurora kinase B)
- EBP (EBP cholestenol delta-isomerase)
- NTRK2 (neurotrophic receptor tyrosine kinase 2)
- GAP43 (growth associated protein 43)
- CPS1 (carbamoyl-phosphate synthase 1)
- EFR3B (EFR3 homolog B)
- TSPAN6 (tetraspanin 6)
- ESR1 (estrogen receptor 1)
- ABCC6 (ATP binding cassette subfamily C member 6)
- NALF2 (NALCN channel auxiliary factor 2)
- COL1A1 (collagen type I alpha 1 chain)
- ACAP1 (ArfGAP with coiled-coil, ankyrin repeat and PH domains 1)
- CAPN10 (calpain 10)
- SPACA9 (sperm acrosome associated 9)
- ARMH3 (armadillo like helical domain containing 3)
- ABCC8 (ATP binding cassette subfamily C member 8)
- CCL22 (C-C motif chemokine ligand 22)
- ASGR2 (asialoglycoprotein receptor 2)
- ARFGEF1 (ARF guanine nucleotide exchange factor 1)
- C2orf68 (chromosome 2 open reading frame 68)
- RTCB (RNA 2',3'-cyclic phosphate and 5'-OH ligase)
- SOX11 (SRY-box transcription factor 11)
- CXCL3 (C-X-C motif chemokine ligand 3)
- EIF4B (eukaryotic translation initiation factor 4B)
- BAHD1 (bromo adjacent homology domain containing 1)
- CHUK (component of inhibitor of nuclear factor kappa B kinase complex)
- ARID3B (AT-rich interaction domain 3B)
- JMJD6 (jumonji domain containing 6, arginine demethylase and lysine hydroxylase)
- RABL6 (RAB, member RAS oncogene family like 6)
- H2BC21 (H2B clustered histone 21)
- MRPL24 (mitochondrial ribosomal protein L24)
- CDKN1B (cyclin dependent kinase inhibitor 1B)
- CIB2 (calcium and integrin binding family member 2)
- RETREG2 (reticulophagy regulator family member 2)
- CD40 (CD40 molecule)
- COQ8A (coenzyme Q8A)
- ACOX3 (acyl-CoA oxidase 3, pristanoyl)
- CFAP68 (cilia and flagella associated protein 68)
- CRISP1 (cysteine rich secretory protein 1)
- H1-10 (H1.10 linker histone)
- CSTF1 (cleavage stimulation factor subunit 1)
- CCL5 (C-C motif chemokine ligand 5)
- AAK1 (AP2 associated kinase 1)
- ADM (adrenomedullin)
- BRCA2 (BRCA2 DNA repair associated)
- DNTTIP2 (deoxynucleotidyltransferase terminal interacting protein 2)
- DRD1 (dopamine receptor D1)
- BOP1 (BOP1 ribosomal biogenesis factor)
- AGK (acylglycerol kinase)
- WIPI1 (WD repeat domain, phosphoinositide interacting 1)
- DENR (density regulated re-initiation and release factor)
- ATP2A3 (ATPase sarcoplasmic/endoplasmic reticulum Ca2+ transporting 3)
- LPAR2 (lysophosphatidic acid receptor 2)
- ERG28 (ergosterol biosynthesis 28 homolog)
- PCK2 (phosphoenolpyruvate carboxykinase 2, mitochondrial)
- CCDC25 (coiled-coil domain containing 25)
- DCHS2 (dachsous cadherin-related 2)

Down-regulated or lower (61):
- AHNAK (AHNAK nucleoprotein)
- IGFBP1 (insulin like growth factor binding protein 1)
- CD86 (CD86 molecule)
- ITSN1 (intersectin 1)
- KCNJ12 (potassium inwardly rectifying channel subfamily J member 12)
- NR0B1 (nuclear receptor subfamily 0 group B member 1)
- IL21R (interleukin 21 receptor)
- AQP1 (aquaporin 1 (Colton blood group))
- HAVCR1 (hepatitis A virus cellular receptor 1)
- PRKCI (protein kinase C iota)
- FSD1 (fibronectin type III and SPRY domain containing 1)
- PCLAF (PCNA clamp associated factor)
- INO80B (INO80 complex subunit B)
- ZSCAN5A (zinc finger and SCAN domain containing 5A)
- TCF12 (transcription factor 12)
- HOMER2 (homer scaffold protein 2)
- DKC1 (dyskerin pseudouridine synthase 1)
- CNPPD1 (cyclin Pas1/PHO80 domain containing 1)
- ID4 (inhibitor of DNA binding 4)
- PPP6R1 (protein phosphatase 6 regulatory subunit 1)
- GPR85 (G protein-coupled receptor 85)
- ALDOA (aldolase, fructose-bisphosphate A)
- TXNRD1 (thioredoxin reductase 1)
- COX7A2 (cytochrome c oxidase subunit 7A2)
- APEH (acylaminoacyl-peptide hydrolase)
- FOXC2 (forkhead box C2)
- ACTL7A (actin like 7A)
- LGR4 (leucine rich repeat containing G protein-coupled receptor 4)
- BZW1 (basic leucine zipper and W2 domains 1)
- RNMT (RNA guanine-7 methyltransferase)
- ADRA1A (adrenoceptor alpha 1A)
- DTNA (dystrobrevin alpha)
- CAPG (capping actin protein, gelsolin like)
- IL16 (interleukin 16)
- ALDH9A1 (aldehyde dehydrogenase 9 family member A1)
- ATXN10 (ataxin 10)
- CNOT4 (CCR4-NOT transcription complex subunit 4)
- B4GALT4 (beta-1,4-galactosyltransferase 4)
- ASB4 (ankyrin repeat and SOCS box containing 4)
- CLEC1B (C-type lectin domain family 1 member B)
- ENDOU (endonuclease, poly(U) specific)
- FKBP4 (FKBP prolyl isomerase 4)
- COX7B (cytochrome c oxidase subunit 7B)
- ADH5 (alcohol dehydrogenase 5 (class III), chi polypeptide)
- L1CAM (L1 cell adhesion molecule)
- CD8A (CD8 subunit alpha)
- NPBWR2 (neuropeptides B and W receptor 2)
- HOXA11 (homeobox A11)
- ARPC2 (actin related protein 2/3 complex subunit 2)
- ZSWIM1 (zinc finger SWIM-type containing 1)
- PAPPA2 (pappalysin 2)
- RFC5 (replication factor C subunit 5)
- OR10J1 (olfactory receptor family 10 subfamily J member 1)
- LDAH (lipid droplet associated hydrolase)
- DOCK9 (dedicator of cytokinesis 9)
- NR0B2 (nuclear receptor subfamily 0 group B member 2)
- PPP1CB (protein phosphatase 1 catalytic subunit beta)
- ABHD2 (abhydrolase domain containing 2, acylglycerol lipase)
- KIRREL1 (kirre like nephrin family adhesion molecule 1)
- LMX1B (LIM homeobox transcription factor 1 beta)
- PMP22 (peripheral myelin protein 22)

Set: CPC006 RMGI 6H-BRD-K12184916-0.63
